Organism: Homo sapiens
Source: Enrichr library LINCS L1000 Chem Pert
Set type: genes differentially expressed after treatment with a drug or compound
Resource: https://clue.io/

Up-regulated or higher (77):
AACS, ACSL3, ALDOC, ARHGEF3, BEX3, BTG1, CD24, CDH1, CEACAM1, CEACAM6, CUTA, DDIT4, DHCR7, EPCAM, FADS1, FDFT1, FXYD3, GADD45A, GANAB, GFPT1, GLRX, GOLPH3L, GULP1, H2AC6, HLA-E,
HMGCR, HMGCS1, HOOK2, INSIG1, KCNJ15, KLHL24, LDLR, LPAR6, MAGED2, MATN2, MEIS1, MSMO1, MTUS1, MYH11, NEAT1, NREP, NUCB2, NUPR1, PAN2, PEG10, PHC1, PHGDH, PNRC1, PRSS8, PRUNE2,
PSPH, PTGS2, QPRT, RABAC1, RAP1GAP, RDH11, RFX5, RGS10, RPL31, SAT1, SCD, SFRP1, SGCE, SLC26A2, SLC7A11, SQLE, ST6GAL1, TARP, TFF3, THBS4, TNFAIP3, TPP1, TSC22D3, TXNIP, VAT1,
WFDC2, ZNF91

Down-regulated or lower (78):
SLBP, MCM6, EIF2S1, MCM7, TUBB3, CLU, LOXL1, ASF1B, PRKACB, MXRA7, PRKD3, CA2, CXCL13, MYBL2, JPT1, CDC6, PDGFRA, MYBL1, SUV39H1, SPP1, ENPP2, BRCA1, DMD, GZMB, PCLAF,
FEN1, MCM4, MELK, H2AX, CCNE1, PEA15, HOPX, ODC1, MCM10, MYCBP, TDO2, HSP90AA1, MCM5, ID3, RAB31, ATAD2, LDHB, PLAGL1, ANXA1, CDC25A, PLOD2, EGFR, CDC42, FABP5, POLE2,
TCF4, RANBP1, RGS4, EGR3, RRM2, TMEM47, EFHD1, ADIRF, SPOCK1, GINS1, CCNE2, KRT7, CDK1, HIGD1A, NRGN, EGR1, TLR4, BAZ1A, RHOBTB3, GPRC5A, SERPING1, CCND1, HSPH1, ANXA10, GINS2,
TUBB2A, GJA1, EREG

Gene set: LJP005 MCF7 24H-WH-4-025-10
